# BCKDK knockdown 96h A549

Organism: Homo sapiens
Source: Enrichr library L1000 Kinase and GPCR Perturbations
Set type: genes differentially expressed after knockdown, knockout, mutation or overexpression of the named gene
Resource: https://clue.io/

Up-regulated or higher (300):
ABHD18, ACP1, ACSBG2, ACTR6, ADAM20, ADGRG3, ADPRM, AFF1, AGAP2, AKAP10, AKAP8L, ALDOC, AMHR2, AMZ2, ARHGAP32, ARHGEF1, ARPC5L, ASF1A, ASIC1, ATP4A, ATP7A, ATXN8OS, BABAM1, BACH1, BAZ2B,
BCL2, BEAN1, BECN1, BOLA1, BRD3OS, BTBD7, C10orf95, C2CD2L, C5AR2, C9ORF38, CARD14, CASP10, CCDC40, CCHCR1, CCNT2, CD101, CD22, CDH6, CFAP410, CFAP45, CFAP70, CHP2, CIB2, CNNM2, CNTRL,
CRCP, CROCC, CSNK2A1, CST2, CST8, CTDSP2, CUX1, CYRIB, DBN1, DCLRE1C, DHDDS, DHX58, DIRAS2, DLGAP1, DNAAF1, DVL2, EAPP, EEF1A1, EEF1G, EEF2KMT, EIF4G3, ELOA, EML3, ENTPD7, EPB41L5,
ERCC8, ESRRA, ETV1, F2RL2, FAM204A, FAM215A, FASTKD4, FFAR3, FGF6, FLRT1, FMNL1, FMO6P, FOXK2, FRMPD1, FZD9, GABPA, GABRR2, GAPDHS, GATA2, GATB, GDF5, GFRA3, GNB3, GNG13, GPATCH8,
GPN3, GPR137, GPR45, GPR68, GPR88, GRIN1, GTPBP1, H2AC15, H2BC14, HAUS5, HCG26, HLA-DPB1, HOXD11, IBA57, IKBKE, IL17B, ISG20L2, JAK3, KCND3, KIF17, KIF25, KIR3DX1, KLHL1, KPTN, KRT37,
LARGE1, LARP4B, LAS1L, LILRA5, LOC100507164, LOC157562, LOC220077, LOC254896, LOC257152, LOC647070, LOXL1, LRRC31, LRRTM2, MAGED2, MAGOH, MAP1A, MAP7, MARF1, MARS1, MASP1, MEP1B, METTL5, MLEC, MPIG6B, MRPL16,
MRPL22, MRPL58, MRTFB, MSH3, MTF2, MTHFD2L, MTMR8, MYH15, NAT9, NCKIPSD, NPHP4, NPPA, NPRL3, NPY6RP, NR1H4, NR2C2, NR6A1, NRTN, NRXN1, NUBP1, NXF2, OMP, OPRL1, OPRPN, OR7C2,
ORC4, OSGIN1, PAIP2B, PARP11, PART1, PCDHA10, PCDHB6, PDE11A, PDX1, PGK1, PGLYRP4, PHLPP1, PHOX2B, PID1, PIGB, PIM2, PLA2G2D, PLA2G7, POLG, POLR2H, PPIL6, PRB4, PRKACB, PRKCG, PRKG2,
PRKN, PRSS1, PRSS50, PSMB10, PSMD5, PSPN, PTMS, PVT1, PYY2, RAI1, RALYL, RARB, RASGRP2, RBM48, RBMXL2, RBPJL, RFX1, RGSL1, RNF122, RNF24, RPL21, RPL30, RPL37, RPS13, RPS18,
RPS19, RPS23, RPS4X, RYBP, S1PR4, SAMHD1, SART3, SCO2, SELPLG, SEMA3B, SEPTIN11, SETD2, SH3GL1, SHC1, SIM1, SIRT5, SLC14A2, SLC25A3, SLC4A5, SLC5A7, SLC7A9, SLPI, SMCP, SMG7, SNAI1,
SOX12, SPTBN5, ST8SIA5, STAT2, STEAP4, SUMO4, SUOX, TAPT1, TBC1D17, TBKBP1, TBX19, TBXT, TCFL5, TEAD3, TESPA1, TK2, TLX2, TMEM161A, TMEM212, TMPRSS15, TMSB10, TNFSF10, TNS2, TPSG1, TRIM52,
TRMT61A, TRPM3, TSHB, TUBA8, TXNIP, UBE2D3, UFD1, ULBP1, USP14, USP3, VPS16, VPS50, VWA7, WASF3, WDR70, YBX1, YIPF5, ZAP70, ZBTB39, ZBTB7A, ZC3H4, ZKSCAN5, ZNF493, ZNF507, ZNHIT6

Down-regulated or lower (300):
ACE, ADAMTSL2, ADRA1B, AKAP4, AKAP7, ALG12, ALOX12B, AMIGO2, AMOT, ANKRD2, ANKZF1, ANXA2, AREG, ARHGAP24, ARHGEF18, ARSD, ASPH, ATAD3A, ATG10, ATP6V1B2, AVL9, BCL2L1, BRD7P3, BRF2, C14ORF56,
C3orf36, CACNA1B, CACNA1S, CARD10, CCDC134, CCL24, CCT2, CDC7, CDH20, CDKN2A-AS1, CDX4, CHRNE, CINP, CLCN1, CLDN11, CLDN14, CLTA, CMKLR2, CNIH3, CNTN1, CNTNAP2, COL14A1, COL19A1, COPS5, CORO7,
CRX, CRYBB3, CRYGA, CRYGC, CUL3, CYB561D2, DCAF4, DCAF7, DHRS12, DIAPH2-AS1, DIAPH3, DKFZP434A062, DMAC2, DMP1, DMXL1, DSTN, DUX1, DVL1, DYNC1I2, EBI3, ECEL1, EEF1AKMT2, EIF5A2, ENTPD2, ERAP2,
ERLIN2, F2RL3, FCHSD2, FCN2, FERMT1, FNTA, FOXM1, G6PD, GABRB3, GALR2, GDF15, GLI1, GMEB1, GNB1L, GPR173, GRIK4, GRIN2C, GRM1, GTF3C1, GTF3C2, H2BC13, HAAO, HDAC3, HDLBP, HGH1,
HIC1, HIF1A, HMGB3P1, HNMT, HOMER3, HUNK, IBSP, IDH1, IDH3G, IFNGR2, IGH, IGHG1, IGHV5-78, IL22RA1, IL3, IL36A, INSRR, IPO8, IQCE, ITGB1BP2, KDM4D, KDSR, KIAA0930, KIDINS220, KLHL22,
KPNA1, KPNA2, KRT20, KRT32, KRT33B, KRT8, LCMT1, LIMK1, LINC00588, LINC00837, LOC399904, LOC729799, LRRC14, LRRC20, LRRC36, LTK, MAPK3, MC3R, MCF2, MDFI, MEA1, MFAP4, MORC1, MOSPD2, MPPED1,
MPRIP, MPV17, MRPS18C, MTNAP1, MUS81, MYH13, MYO7B, MYRF, NAALADL1, NALF1, NEDD4, NELFE, NIN, NKIRAS2, NOP14-AS1, NTN3, NUP42, OPA1, OR1A2, OR3A2, PAK2, PAPOLB, PAPOLG, PAPSS2, PARVB,
PCDHA6, PGK2, PGPEP1, PLA2G2E, PLCH1, PLD2, PLK3, PLK4, PLXNB3, PNMA2, POLR3K, PPARD, PPFIA3, PPIEL, PPM1G, PPP1R3A, PPP2CB, PROCR, PRRC2B, PSMA1, PSMA2, PSMA7, PSMB5, PSMD13, PSORS1C1,
PTGDR, PTH, PTK6, PTPN21, PURG, PYGO1, QPCTL, RAB15, RAB6A, RAF1, RAP2C, RARS2, RFPL2, RND2, RNF43, RNPS1, RORB, RPL10, RPL10L, RTEL1, RTL8A, S100A6, SCIN, SEMA7A, SEMG2,
SGF29, SHANK1, SHB, SHROOM2, SKIC3, SLC13A2, SLC25A42, SLC30A4, SLC35F2, SLC66A3, SLIT3, SMAD6, SMARCC2, SMPDL3B, SMYD5, SNAP91, SPSB3, SRPX2, SS18L1, ST3GAL2, STAMBPL1, STK25, STX10, STX12, SUCLG2,
SUPT20H, SYNJ2, TACC1, TASOR2, TBX4, TCL6, TEDAR, TGDS, TGFBRAP1, THAP11, TIA1, TIAM1, TIMCC, TMC7, TNFAIP1, TNFSF11, TNFSF8, TNS4, TOX4, TPSD1, TPST1, TRAV8-3, TRBV10-2, TRDN, TRIM21,
TRIM48, TRMT44, TRMU, TRPC7, TRPV4, TSSK1B, TUBA3C, TUBGCP2, TUBGCP3, UMPS, UPP1, USP49, VDAC3, WDR4, XRCC1, YY2, ZHX3, ZNF202, ZNF234, ZNF266, ZNF324, ZNF324B, ZNF75D, ZNF770, ZSWIM1
